Organism: Mus musculus (genes given as human orthologs)
Source: Harmonizome dataset RummaGEO Gene Perturbation Signatures
Set type: gene perturbation
Association: gene-gene perturbation associations by differential expression of genes across RNA-seq samples from NCBI GEO
Measurement: gene expression by RNA-seq

Increased expression (1438):
SLC23A2, CFH, ZCCHC24, CSF1R, CDC42EP4, GJA1, SCARB1, DAB2IP, MDFIC, SLC35E2B, IL6, GPAT3, AHCYL2, MMP15, KRAS, SESTD1, ITPRIP, COL11A1, NOD1, RSKR, PLAU, SASH1, NXN, WIPI2, GNG4,
ZDHHC7, ADAMTS1, KCNK10, PDE10A, MASP1, KIF14, PLOD3, DCTN4, GDF10, EMD, WNT4, HOXC10, PTHLH, UBE2J1, TRAF3IP2, MOSPD1, SUOX, HELLS, CHD8, INTS6L, EEIG2, GALNT16, TMEM165, PANK3, DDOST,
POLR2B, CIP2A, TOR1AIP1, TRIM11, PTPRJ, SLC30A5, GPD2, EBP, SNED1, CEBPD, TRIP11, HSPA13, DSPP, MPP1, TRAPPC10, PCYT1B, BCL6, LPL, STAC2, CCNF, ARID3A, KMT5A, SRXN1, SECISBP2L, PLTP,
CACNB2, VCAN, PGR, DSEL, HYCC1, CABYR, MIS12, LMBR1, CENPE, P4HA3, TMED5, VAT1L, FOXC1, TCHH, LRRC58, ANG, LYSMD3, FGF2, FURIN, USP25, PREX1, FBXO33, ADAMTS4, ACKR3, SPIDR,
CERK, TGM2, SOD3, ZSCAN29, SLC39A8, BTG1, CEP104, IRX5, NADK2, NSMAF, CRY2, TNFRSF10B, HIF1A, FTSJ1, YES1, LBP, INSIG1, SLC22A5, SNRK, CXCL14, TMED10, CHP1, HAUS2, HSP90B1, CPZ,
TPD52, PXDC1, KIAA0513, SPARC, TFG, TEX2, CMTM4, CKB, GPR15LG, KIF11, PLAGL1, NUDT4, ATG4D, GFPT1, SKIC2, EDNRB, SYT12, FAM110A, GOLGA7, MAU2, ANKRD16, CPNE8, GPR137B, FAM222B, NFKBIZ,
BTAF1, KLF2, IFI44L, CASKIN2, CCNT1, IL17RA, TAX1BP1, LY75, LRP1, IGFBP3, EREG, FZD6, STAT1, BIN1, PTPN2, LDLR, NR4A3, CNNM2, CBLB, DHX8, DLG1, NQO2, TSPAN7, CCT4, FBXO45,
TBX5, ATP2B4, PDXK, PTGFRN, MCOLN2, FOXP2, SEMA6D, SRGAP1, AREG, SENP2, TPCN2, CDH24, ZC3H12A, ASTN1, ATXN3, CLTC, GTF3C1, TMTC3, DPM1, TMEM41A, WDR90, PRP4K, CFAP36, GAK, BDKRB2,
SRRT, SLC26A1, NQO1, MOB3C, NFE2L2, BRD3, SEC11C, PCSK5, EDEM3, TBC1D13, GPR153, NOTCH2, MYD88, SLC16A1, LMBRD1, CSDE1, LDHA, ESD, PRDX5, IL20RA, RIOK3, GAD2, PFKFB4, RAB40C, CYBC1,
CEMIP2, CYP26B1, PENK, HAS1, TENT4B, SON, CITED1, IFNAR2, CEP76, TINF2, PPP1R2, LAPTM4B, METAP1, ARID4B, HAVCR2, ABHD5, ALG13, KPNA1, SAV1, SOS2, S1PR1, SNAPC1, WDR44, LBR, ZNRF1,
THBD, SETDB1, GABRA3, MAN2A1, SF3B1, TMEM64, MPP7, HECTD2, IRAK3, PALS2, SLC17A6, RANBP6, SUGP1, STOM, BBX, SV2C, TNFAIP6, USP2, SYNGR2, BCL11B, SLC16A3, PTGFR, PMP22, ARRDC4, IL13RA1,
SLC39A14, INPP1, ACAP2, ABCF2, POLH, SLC12A2, HLF, LZTFL1, PARM1, NBR1, MPG, MAP3K13, C1GALT1, ITGAV, HTRA3, NRIP1, BAIAP2, WNT11, SLC36A4, ALPL, LHFPL1, NOC4L, C21orf91, SMOC2, EIF4EBP2,
GPRC5A, NUDT18, TMEM167A, XBP1, SLC2A13, C5orf15, TTPAL, COPB2, NOTCH3, G2E3, VAMP5, CHD1, TUBB2A, NABP1, ANO2, CCNB1, ZBTB34, SSH1, HHIPL1, HERC4, ATP1A1, SLC25A28, ANGPT1, CTSB, WDR35,
BCL2L11, CKAP2, KDM3A, TBL2, CCDC186, YY1, ACTR1A, ACOX1, SLC43A3, CSNK2A1, TCF24, ABCC5, MED6, NCAPG2, SEC16A, CYP51A1, GPKOW, IQSEC2, BDKRB1, SPOCK2, RTN4RL2, ZNF462, INO80C, KLF9, JADE1,
UGCG, IGF1, HERC2, FXR2, CD7, KIF4A, XRCC2, CPNE3, IVD, PIGA, MEGF9, ESPL1, GAS2L3, ANKRD13C, CAMK2N1, GZF1, EPHX1, PI4K2A, DRAM2, DENND5B, SOCS3, BAZ1B, GALNT2, PDE7B, ZNF18,
KNOP1, PXK, PLOD2, GYS1, TRIM25, ATP6V1A, MOCOS, AURKA, ARL5A, INCENP, GCH1, NEK6, TIPARP, PALM2AKAP2, DNAJB9, ARL8B, RAMP3, PRRG4, ATP11C, LMAN2, NRP1, ZDBF2, FBLN5, BRWD3, CD34,
SAMD5, LPGAT1, SLC25A25, RIC1, SEL1L, RAB21, GNAS, CSRNP1, DNAJB12, DKK3, PTAR1, MAGEE1, SEMA5A, PPP1R10, DICER1, LRRK2, FOSL2, TMX4, PPARD, FICD, PSMD12, PLPP3, RGS2, SLC10A6, DPY19L3,
PAK2, ID2, ATP1B3, ALDH4A1, POLM, DNAJA2, TUBB, GRK5, CCNG1, PIERCE2, TP53INP2, EIF4E, MIDN, IL1RN, GTF2F1, TLR2, IL36R, ACSL3, P4HB, AHCTF1, IGFBP5, TMEM170B, TESMIN, GXYLT1, USP19,
OGT, ELL2, CERCAM, ADCY9, DCAF11, NHSL1, TBC1D8B, CDC73, SETD1A, ESR1, DNMT1, SLC9A1, ITGA1, ANKRD52, CLMP, RAP2A, PRCP, INTS10, PCOLCE2, MIA3, TGM1, MAN1B1, MMP13, DGKA, XPO1,
NIPAL1, PGS1, CDK1, SPEN, UBR3, SCG2, COP1, ADAMTS5, IGSF9B, HROB, MFAP3L, RUNX1, ARL4C, GAS6, CAPN6, SURF4, DNAJC12, PHF19, ABHD13, SH2B2, ALKBH5, GBA1, ASS1, RABGEF1, TGFBR1,
BDH1, RBM22, COL7A1, ZBTB11, KIF22, RORB, EGLN3, NCOA4, ZNF451, GPR35, ELMOD2, OSGIN2, PTGS2, CYP1B1, XKR4, PTP4A1, SAMD8, RIPK3, BLCAP, PDPN, MKLN1, NSUN4, ECPAS, HAS2, TIGAR,
GLA, PFKFB3, PI15, NDRG1, AKAP13, PRKX, JADE2, ZFP36L1, GFRA1, TAF1, ATG2B, TUBB4B, PLA2G4A, SIK1, PAK1, NUF2, GABPB1, HELB, YIPF3, NPR3, WIPF2, PLEKHG6, GSTO1, HFE, GOSR1,
CERS6, GRK2, NAP1L5, GAPDH, RNF217, ICE1, PHAF1, RAB23, WBP1L, GRIK2, XYLT1, TBX18, ZNF445, SPPL2A, IL15RA, ZFYVE27, NFATC1, TOM1L1, GNS, UHMK1, ARL13B, ZNF516, NCOR2, GRAMD1B, TCERG1,
ITGA2, NCAPD2, IL1R1, MAN1A1, ZNF697, MOB4, GLS2, SEMA4C, TMBIM1, LIF, BATF, RIPK1, DCUN1D3, PEDS1, NPEPPS, ZWINT, TMEM87B, KIRREL1, RNF169, OSBPL8, LIPH, GLDC, NAPB, CD164, TMEM45A,
PIGS, DHX40, CKMT1B, BAZ2A, FLCN, SAMTOR, COPS8, PHF6, TXNRD1, CHRD, B4GALT5, DCPH1, PORCN, KIF24, YTHDF3, DNAJC25, GJB1, MAP2K4, CPT1A, DDX4, NNAT, SLC37A2, POLD4, TIRAP, TRH,
EPM2AIP1, POMGNT2, ZNF217, EPB41L3, CYB5A, CRYBA4, RBMS1, XDH, FGB, SLC31A1, HSPB8, TONSL, GOT1, RNF10, SLC25A51, CLEC1A, RCHY1, CRYBG1, CDKN1B, CD14, COPG1, DACT1, DHX9, HS6ST1, APAF1,
FIBIN, MGST1, IDI1, PJA1, TULP4, ADAMTSL2, ACSL4, SNX18, IFFO1, KLHL42, PDE3B, HDAC6, UGP2, FBH1, HID1, PRG4, FST, TMTC2, RRN3, ADAMTSL4, NR2F1, RAB10, PRRX1, PDK1, GINM1,
MAP3K1, PGD, DUSP1, ETNK2, FMNL2, ST3GAL1, RASSF2, MAP3K14, TATDN2, PNP, MB21D2, EYA3, TRIM41, OTUD6B, SUZ12, BZW2, DDX3X, CEP85L, RNF144A, CRISPLD2, PPP1R21, HSPA12A, SRSF6, SYVN1, SCARB2,
HMMR, ZNF503, FAM91A1, CACNA2D1, FMO2, RAB6A, GLUL, CDC7, NECAP1, PPA1, TSPAN33, MOCS2, SACK1D, NUP50, UBN2, RNF122, PLCL1, TAF4, NMNAT2, IKZF4, FAM110C, TMEM100, JAK1, TRAK2, CLASP2,
PRNP, SPP1, NRDC, IL11, SRPX, RAB5A, TPP1, ZW10, HOXC8, SYT13, ARHGAP11A, SLC27A4, PPP6C, UAP1, CTC1, SRSF11, MIA2, KIF13B, IL31RA, LEMD3, SLC41A2, KLHL15, NUFIP1, TCN2, TNFRSF1A,
NOP56, G3BP2, TINAGL1, RAB1A, GCK, MEN1, TBC1D8, DUSP10, BAALC, GFOD1, NPHP4, RNF32, LRIG2, TLR4, CDA, IFT80, SMAD3, WWTR1, IL6ST, DIO3, SMOX, EHBP1, TOX3, ZMYM3, CPEB4,
NUS1, IL6R, PLA2R1, DCXR, UGDH, ENTPD7, NPY1R, SFMBT1, HSPH1, BNIP3, SLC15A2, SH3BGRL2, SWT1, ADRA2A, WBP2, HACD3, RGS7BP, TAF3, TSPAN11, DCAF7, ARHGEF39, GCNT2, ANK3, VCAM1, HTATIP2,
NR4A1, MAP3K2, TET2, GDA, MAP2K1, RAP1A, NAB1, GTF2B, PRR13, SLK, PRPSAP1, WDFY2, PLA1A, STRAP, GABRE, TTC39B, UNC119B, CRKL, TSC22D3, CADM2, TSC22D1, FBXL5, LMBRD2, COG6, PHKA1,
IGF2BP1, MACF1, RYBP, CLSTN3, UBE2Q2, CEBPB, PDZRN3, GLIS1, KRT23, FZD4, CREM, SULT4A1, KIF21A, ADSS1, ERCC5, LGR4, RP2, FOXO4, EFNA5, BAZ2B, SERINC1, NAA16, ISY1, GPCPD1, DYRK1A,
TMTC1, PGK1, FNBP4, PTPN1, NARF, TOR1B, THY1, OLR1, POP4, LRRC49, KCNJ15, FAM161A, FZD1, CLK3, DALRD3, CD81, CCDC174, TCIM, ESCO1, PARD3, LARP4B, ALDH2, PAXBP1, TDO2, DDIT4,
OR5A1, RELT, ABHD17B, SMARCD2, PKD2, BRIP1, ETV6, FGF10, ATP6AP1, HDAC4, PTPRN, PPP6R1, TLL1, LAMB1, AP2B1, GDPD2, UHRF2, SKIL, ATP8B4, DDX20, TNXB, WAPL, CLEC14A, ARSI, AUH,
RBM18, TBCEL, PMPCA, CNOT6, TRAF6, FUCA1, RAI14, MEF2D, TNFAIP2, RBM10, GRAMD2B, GREM2, ARHGAP29, IL33R, IRX2, NINJ1, RELL1, BCAT1, PCYT2, NFKB1, CPEB2, NFIL3, NR4A2, FGF23, PLEKHA3,
PNPLA8, UFD1, SREBF2, ECI2, RNASE4, GALNT1, INO80D, PTGER3, PAPPA, MARCHF3, MOCS1, BAG3, TUBA1C, SPARCL1, AEBP1, C2CD5, CCDC97, GPS1, NXT2, KCNE4, NCALD, PALMD, SGTB, PMEPA1, MROH9,
TNFSF15, BUB1, MAN2B1, NFATC4, CSNK1A1, EFEMP2, GMNN, TUBB3, TSHZ1, ETNK1, LONRF3, PEX13, PRELP, CAB39, CENPL, QPCTL, NET1, TXNDC11, CALR, PAK1IP1, PDE4B, FGG, APLN, PLCB1, GSK3B,
KRT20, SEC23B, HAND2, SUCO, FRZB, FGFR2, NCAPH, ZBTB43, PITPNC1, RTL5, CHUK, RAB14, LRP6, PPP2R5A, CCND3, RFK, PCTP, CD80, KDM2A, CDAN1, SFRP1, CHST11, PGRMC2, GPX3, BDP1,
ABCC1, CBARP, CEP55, NRCAM, IL13RA2, PROCR, CD47, MARK2, PLEKHM2, PRLR, ALAS1, IPMK, CAMKK1, CEP152, NONO, ERO1A, L3MBTL2, SAMHD1, NT5C2, RNF128, KLHL26, ADARB1, BAMBI, BMPER, ARPC3,
PXN, PRMT2IP, PIM1, NPLOC4, UBN1, SEMA6A, TNKS2, CDC25B, TOB1, LRP8, TFRC, PDE4D, TNFSF11, TNFRSF1B, CMAS, HSPA2, ODC1, USP38, SMIM14, ISYNA1, UBXN2B, ADAM9, FGF7, INTS7, ETS2,
ECE1, GOPC, CPXM1, SPNS1, CALM1, CELSR3, SLC6A17, UCHL5, KDM4B, SIK3, STX12, USP53, MICALL1, WDR97, SLC6A5, AZIN2, TRAM1, RYK, CD24, CAMK2N2, DDR2, HTRA4, STXBP1, ICMT, USP46,
UBE2D3, CNNM4, TMEM127, SORCS2, SPATA13, HIPK3, REN, MMD, ITPRIPL1, RDH10, MSL2, FSHB, AZIN1, PITPNM1, POR, ULK1, GCLC, HSF2, RO60, TMEM52B, TM9SF2, SLC48A1, ISL1, KBTBD8, GPM6B,
PI4K2B, FGL2, MINDY1, IL33, ELOA, BCL9L, SDCBP, WTAP, SOCS2, ACBD5, SYAP1, TES, VDR, SLC2A1, USP33, CDR2, APOD, SELE, TNC, DNAH10, SUSD6, SERPINB5, CD55, HK2, WNT5A,
RRM2, PPM1H, GABARAPL1, QKI, ALCAM, ARID3C, ATOSB, C2CD2, DIO2, ARL5B, VEGFA, GFPT2, GTF2F2, MEDAG, NGFR, PAX3, ENAH, GASK1A, MADD, STK35, ISCA1, SELENOP, PPP2CA, STC1, NAPA,
RIF1, B4GALT1, RBM47, HR, IBTK, NCK2, LAMP1, BCL3, CGNL1, ERN1, SRPRB, PDK3, TYMS, TMX1, SYNPO, CHST1, TPBGL, ADD3, NUP160, CD53, IL4R, SNAP23, GALNTL5, STAT5A, SOD2,
TPR, ARRDC3, FIBCD1, HOXB9, HACD2, VAV3, STAR, BRINP3, DCBLD2, CPM, JAK3, FLOT2, TMEM115, RIPPLY1, GNA13, ZNF395, POSTN, PPME1, PPP1R3C, CSF2RB, SELENOI, EPS8, SH3BP5, DR1, FBRSL1,
C2CD2L, ARNT, JARID2, MAMDC4, EXTL3, SSH2, GRIK1, DDHD1, CLK1, FLRT3, UBE2I, PER1, PTGES, MYCBP2, CD33, MAB21L4, SEMA3C, PFKL, PTGIS, NPPC, ELMO1, PLA2G7, SMIM3, CCNL2, PRLHR,
TNFSF9, MED22, LRG1, MXD1, PLEKHG3, INPP5F, ENC1, FAM107B, ITGB8, LIMK1, ACVR1B, SQLE, ARFGEF2, DDX51, AQP2, GPR88, SPIN4, XAB2, MAGI3, PKM, RTN3, MTCL1, PROS1, AEN, DPT,
RFNG, BAG4, GALNT7, DNA2, FAAH, RNF19B, TTC39C, EMILIN2, BCLAF3, SUV39H1, GPR31, GPALPP1, TP53INP1, HYOU1, PPTC7, GOLPH3, FOXQ1, TMEM161B, RSBN1, GNG12, TIMP1, CCNYL1, CNOT10, FMO3, TTYH1,
SDC1, BZW1, EZR, ADGRD1, SLX4, STON2, MKNK2, RBM25, GGCT, ATF3, TGFB1, DDX6, TOP1, FITM2, DAB2, LITAF, OSMR, ZNF598, SPON2, CDR2L, HOMER1, HOXC6, PNRC1, MLEC, BAIAP2L1,
TOP2A, MKX, CTBP2, CSGALNACT1, POU6F1, PTBP3, STARD4, INSR, PRR5, TAPT1, STX11, DNAJB6, CWC25, CLCF1, NEFL, RESF1, HGF, DPEP1, SLC25A16, BHLHE40, NEURL1, UCK2, ATP6V0A1, PNOC, CCNE2,
UGGT1, BRD2, FDFT1, OXTR, RBM39, SEC14L1, PGAP6, PMAIP1, ISM1, BPNT1, CXXC1, RNF2, SLC25A42, TYRO3, GLRX, SBNO2, TBX15, FNDC4, STAT3, MMP17, MAPKAPK2, EPRS1, PSEN2, GSN, KSR1,
PAK3, UNC13A, EMC3, BNIP3L, TMEM86B, NETO2, STK4, ANKRD37, PBX1, PRAG1, SLC25A32, MTR, PAPPA2, TWF1, EIF2B1, PHF8, SLC7A2, TWF2, RRP1B, JUNB, NUSAP1, LHFPL2, RANBP2, DIPK1C, DGAT1,
GPR22, ZHX2, MCM10, SKAP2, VGF, KDR, ADGB, IL1R2, PPP3CA, FEM1B, WRNIP1, OGN, TACC1, IER3, GPC1, APLP2, B4GALT6, CHFR, GPRC5B, PLIN2, PIERCE1, SSTR4, STARD13, ADAMTS9, SERPINE2,
MCTP2, P4HA1, SCARA5, ADORA2A, SULF1, F2RL2, B3GALT2, DESI1, NHSL2, IQGAP2, TNRC6B, DENND2C, ZBTB4, HELZ2, AP5S1, ABCA1, TMEM164, RBMS3, LARP1B, ILRUN, LPCAT3, CCND2, PPP4R3A, DUSP14, RLN3,
TULP3, CSNK1D, POLQ, PREB, GREB1L, COL20A1, TGFBR3, HMGCS1, LAMA2, HSD17B7, ACADSB, G6PD, CLSPN

Decreased expression (1270):
LIMA1, USP18, CAMK2G, CRACD, ICA1L, PIGP, SEPTIN8, AHNAK2, EMP1, GLIS2, LRFN4, ANAPC15, G0S2, PLCXD2, PTK7, GNAI1, ZNF296, SOX4, SGCD, LRIG1, BCL7C, MYO1H, KITLG, PCBP4, MRTFA,
KLF8, NXPH3, NCKAP1, SLC7A11, TAGLN2, RCAN3, RTN4R, IFT81, CTXN1, ATOSA, FTO, SEMA7A, VEGFC, MAPK6, PTPRS, ABCB8, SLC43A1, OSBPL10, PRKAR2B, WTIP, AGAP2, PIK3R1, ABHD17C, CDK14, HTR2A,
ADAMTS15, USP22, FLT1, SH3RF3, AMOTL1, FGF21, MYLIP, MAP6, TRAM1L1, GET4, ADCY5, FNBP1, SLC38A7, ZNF250, RRP8, NR2F6, NBL1, HOXC13, ST3GAL2, PTPDC1, ITGA5, ZFX, TMEM44, ZCCHC14, TLN1,
GPA33, RELB, UNC5C, PAQR8, RNF181, GULP1, CDK5RAP1, PGF, MSLN, INSYN1, TAX1BP3, CHDH, SFXN3, MYO1D, OSBPL5, ATR, TNFRSF11A, NHSL3, ZDHHC1, THBS1, RAPGEF3, ACAA2, PARP10, CAV2, SDK1,
FHL2, CD151, ARHGAP6, IRAK1BP1, SFXN1, TTYH3, SLC25A23, SLC44A1, LAMA1, PTCHD4, HSPB7, LYST, ADAM19, GALNT17, ESYT1, ANK1, GIPC1, DDX17, KLC3, AOPEP, NBN, WASHC2C, ZFP90, PARD3B, PWWP2B,
DCTN2, FAM237B, KIF7, LDLRAD4, PTK2, CNKSR3, CFL2, MCUR1, DUSP5, DUSP12, AKT3, SLC1A2, GHRL, DTX3, ZNF48, MEST, TEAD3, FBN2, EIF4EBP1, GPR176, UNC5B, WWP2, RAD23A, GRIK5, LMO7,
MAGED2, ADD1, ADAMTS18, MEX3D, FAM13B, MN1, ZBTB10, ACTN1, EPB41L1, TEK, SHMT2, MYL9, CHAC1, SLC1A5, HECA, TNS3, TCEAL8, TGFB3, VANGL2, AHNAK, GPSM2, ASPNAT, TAGLN, RARA, B3GNT9,
SLC4A8, BMF, GRAMD4, RHOBTB3, DOCK1, CSF1, RAB3B, MYCL, PLXNC1, RGS16, AMDHD2, ADAM33, TKTL1, RBFOX2, TOM1L2, FMR1, POGK, PCDHAC2, TRPC6, GPRASP3, VLDLR, MYO1E, DCLK2, PRSS36, MGAT4B,
LOXL1, RASL11A, BICDL2, C14orf180, ARID5B, MEX3A, ENPP1, RASSF8, ESYT2, TEC, PLK2, YAE1, GABBR1, MTHFD2, ARHGEF10L, PCDH9, IFFO2, ZNF414, ETV5, EGR3, SERPINE1, ENO2, MAPKAP1, HTR1B, LRRFIP1,
ADAM12, FOXS1, MARK1, MICU1, SLC6A9, DYSF, AXL, CYB5R1, ZNF827, KCNT2, KLF5, ACTR3, FGD3, LIMS1, YIF1B, SPATS2L, RBPJ, ARMCX2, TAF6L, STC2, RASGEF1B, DYNC2I1, LEF1, NGEF, CDCA7,
LURAP1L, L3MBTL3, SACS, RARS2, ATOH8, TRIM47, UBALD1, PCDH7, TENT5B, IPO4, H6PD, PRR33, ZFHX3, P2RX3, OSBPL6, TRIM35, SPEG, RHBDD3, HMGA1, KLF13, RPAP2, FAM8A1, ARNT2, CCDC163, PKD2L2,
ANKRD28, PTPN21, ADAMTSL5, GPR19, DGKK, SHMT1, CTTNBP2NL, PTGER4, SYNE1, AGPAT2, ZMYM6, HIP1, ERCC1, LXN, SUPT3H, SUN2, KIF1A, PLEKHO1, RGS3, FMNL3, FAM131B, RAP1GAP2, PRKAR2A, NUDT13, DBP,
EMP2, CCN4, ARHGAP12, VSIG10, MYO1C, PTH1R, DOCK5, KCNK2, TRIM66, KCNK3, PRKACB, LAMA3, MITF, ROCK2, COBL, FANCC, ANKRD6, KCTD15, ARHGAP33, RMND5A, HACD1, PBRM1, SMAD1, DOT1L, SLC27A1,
CH25H, MTUS2, MEGF10, ANKRD40, ZSCAN21, COL15A1, FSTL4, PACSIN2, KIF2A, TST, NACC2, ZFP57, GARRE1, TPM1, SAMD1, NEURL4, TGIF1, HPS3, NRG1, SMG9, SEC16B, MYO10, NRP2, PAMR1, NREP,
FAS, TGFB1I1, BACH2, TSPAN2, DOCK10, KANK1, DMXL2, SARS1, KLHDC8A, DDX39A, PCYOX1L, NPAS4, OLFML2A, FOXG1, CAVIN3, TTC7A, ZFPM1, BAHCC1, RPS6KA6, UNC13C, APPBP2, RAB3GAP2, ARHGAP24, HERC6, XAF1,
ASAP1, CNIH4, CKAP4, PUSL1, F2R, CDH3, TJAP1, F11R, ERF, C1orf216, SRRM4, KLF16, NIBAN2, INPPL1, PLCB4, HSPA12B, CAV3, C1orf198, SCAF1, POFUT1, MBOAT1, PLA2G15, RSPO2, NEXN, DOC2B,
CHST12, RGL1, AHDC1, EPPK1, SYT11, GPR17, SLC18A1, PDLIM7, HPGD, MLXIPL, SNX9, UBE2E2, BPGM, CORO2B, DEF8, CDC42EP3, CHST15, MSRB3, ARHGAP10, ARVCF, ASNS, SERPINB2, CLIP3, GALNT15, RERG,
KCTD6, SLC67A2, TATDN3, PLS3, HMCN1, MTX3, TMCO4, P2RY2, COL8A2, MYCN, ALDH1L2, BRI3BP, AJUBA, BHLHE41, CAPN2, MRPL10, EIF4B, AP1S2, PIK3R5, TCF3, SLC30A4, NINL, RNF220, FMN1, PLOD1,
ACO1, MSTO1, GASK1B, ABCD3, CTTN, GP5, KLHL29, TMEM8B, DUSP16, MLH3, PARP12, SPG21, IL15, FYCO1, AMER1, MMP11, LASP1, VIM, BTBD8, DNAAF9, SNN, COL8A1, GIT1, TDRD7, KLF3,
GPR161, TRIM63, KLHL24, LANCL3, SKI, WWC2, MBOAT2, MBNL2, GTF2A1, LSM14A, SIKE1, AMOT, BKGD, PELI3, ADRA1D, ELAPOR2, ITGB1, TRIM46, NKAIN1, KCTD5, FJX1, RASA1, NPNT, MMAA, CYTH3,
INF2, GJD3, ADM2, ACTA1, THRA, OSGIN1, MYT1L, ART3, CDK8, CTDSPL, TTLL3, MICALL2, LRATD2, PLIN1, H1-0, LMO1, DHX34, MNMIP1, KIAA0232, CHLSN, AMN1, SMAD9, TBC1D1, WDR81, IDH1,
TRO, ITGB3, PLEKHA4, ZNF474, ANAPC5, TANC2, ELAVL4, SBF2, CA3, SLC25A22, RNF141, MARCHF8, PTPRZ1, EPHA2, MAP1B, PHACTR2, PALLD, PTGER1, SORBS1, SLTM, CSPG4, PJA2, ENPP4, FZD2, LIMS2,
NHERF2, SIX4, ANXA1, RUFY1, CLIP2, CCNH, ANKRD34A, SDC2, DARS1, EBF1, B4GALNT1, RND1, KCTD10, TNK2, KCNN4, CYLD, HAP1, GOLGA5, ENPP3, HIVEP3, RASGEF1C, CALHM5, NEURL1B, DSTN, MPRIP,
CUEDC1, ADAMTS6, SIRAL2, CCN1, RGS17, PLXND1, REM1, ACACB, BEGAIN, LARGE1, AVPR1A, ADCYAP1R1, VSIR, REPIN1, KIFC3, FKBP9, FSCN1, MTUS1, BRI3, PWWP3B, SEMA3E, CCN2, WLS, MGAT3, CREG1,
SOX18, SLC25A19, DAAM2, SMO, AUTS2, NR2C1, S100A16, KPNB1, MARS1, FER, DCTN1, NFIB, VASN, GGT7, ATP2A3, RUFY3, P2RX7, MID1IP1, SSPN, SMPD3, AK5, HDAC9, NFIC, NUAK1, RPP25,
OPLAH, RAB7B, JUN, USP28, EEF2K, AKAP12, MAP2, AGRN, SNX33, RHBDF1, MAGI2, PLCD1, CEBPG, SLC7A3, BRME1, LIX1L, LVRN, SYDE2, ARHGEF25, PDLIM4, CEMIP, JRK, CFAP251, CYP26C1, ZXDC,
HMGA2, SLC27A6, ARHGAP22, DENND2B, RADX, ZNF316, DIP2C, MYLK, TSPAN5, SLC5A3, CNN2, RGS12, SNTA1, USP42, IGF2, TACO1, RPS6KC1, SH3GL1, ACTN4, ARHGEF10, ATXN1, ITPRIPL2, KIF21B, WDR1, TRIB2,
BOK, MXD4, ZYX, ABCG2, ACTB, PIK3IP1, NAV2, NCS1, SORT1, ANXA7, TEX264, YEATS4, TRIL, SERTAD2, CCSER1, PAWR, RAD9A, GPRIN3, B4GALT2, HPS1, CYB561A3, SLC9A5, ANKRD27, GINS2, CFAP74,
PEAR1, EHMT2, CHD7, RIOK2, HAUS7, CTDP1, CTDSP1, FOXN3, RIN2, TNIK, TENT5C, FLNA, GATA6, OXSR1, KIF3C, SLC4A2, LGALSL, RNF123, PHKA2, ERLIN2, COMTD1, LBH, WNT16, PRKCI, SNX32,
GABRA4, ARHGEF17, PDE4A, EN1, LOX, BID, CDC42EP1, DCTD, LSP1, SHC2, MBTPS2, PNPLA7, BCAR3, APOL6, ITPR1, TRMT61A, PLCE1, RAB31, TDRD5, MORC2, TENM3, SLC16A10, TEAD2, DCTN3, PLXNA1,
TIAM2, PLIN3, SAMD4A, NEDD9, WDR59, C17orf75, PDLIM2, STARD5, SLC17A5, CSAD, RCAN2, EPHB3, DUSP15, MYLK2, FAM43A, PLEKHG5, SPRED2, VCL, DBN1, FZD5, DLGAP1, GLRX3, SNTB2, PKN2, MFAP5,
PKN1, BSN, SRF, SH3BP2, NFE2L1, ZC3H4, ZBTB1, TMEM131L, MYH10, TMEM267, DCHS1, PDZD7, SHC4, FAM20C, APBB1IP, TNS1, WEE1, PHLDB2, ZFPM2, CCDC88C, MVB12B, ATF6, MAEA, ACTG2, EGR1,
AGAP3, CIDEC, DKK2, TMEM98, ROR2, PPP1R13L, TRAF5, ANKRD1, LZTS2, CORO1B, ARSJ, HYCC2, RAB39B, CXCL12, AP2A2, NR1D2, KLHL5, AFDN, PLEKHF1, RCAN1, TMEM200A, NOCT, UTRN, GOT1L1, PKP2,
AGK, TOR3A, TRHDE, CDK6, GARIN5A, LRRK1, GREM1, TTC3, PHACTR1, CPEB3, ERC2, CAV1, SNX10, NECTIN2, PODXL2, DIAPH2, AMOTL2, TLCD3B, CTDSP2, ATF7IP, FAM171B, TENT2, ARHGEF40, ETS1, BICD2,
RRAD, TENT5A, THTPA, RRAS, SNTB1, LFNG, ALDH18A1, MYH9, SEMA5B, TTC27, IGSF9, DECR1, LTBP3, NRAS, MAP2K3, NPTX1, PRR7, PRDM16, CPLX2, CCDC112, JAG1, EGR2, KCNAB1, TXNRD3, DAXX,
GALNT10, MTAP, COQ9, DTNA, ABRAXAS1, FHL3, AP5Z1, PPM1E, SLC24A1, FNBP1L, GSE1, COTL1, ZNF365, SLC26A7, CRIM1, ATP1B1, CPEB1, ATP8B1, VPS26C, SLC4A3, CAPG, PTK2B, DYNLT4, SMAP2, PGBD5,
TBC1D4, HLCS, CCBE1, ZNF423, CDYL2, MEF2C, SLC7A1, SRGAP3, RTKN, CHID1, KCNH2, CASP7, RCBTB1, SLC7A5, LPIN3, MC2R, ZDHHC15, KLHL22, VASP, GLCE, VASH2, ADGRE5, ACSF3, NES, TARS1,
FAM180A, TBCCD1, TCOF1, VDAC2, DDIT3, SERPINH1, RALB, HCK, DZIP1L, SYTL2, TMDD1, PHLDB1, PCK2, KIF1B, DLC1, SOX30, TRIM14, KALRN, CPNE2, PLEKHO2, SLC2A4, NDRG2, IKZF2, EOGT, PTPN3,
FHDC1, GRK6, MAT2A, SPRY4, REP15, VGLL3, ITGA7, SLC35G1, CNST, PLEKHH2, PCGF5, PELI2, TTC28, SLC14A1, FKBP3, FBXL17, DYRK2, TMEM119, PLEC, PLEKHG2, LATS2, SLC19A1, NUMBL, DNMT3A, ST3GAL5,
WDFY1, GDPD5, TMCO1, ILK, LRRC17, RTKN2, ARAP1, USP47, CMTM3, MAP3K4, UBE2T, MICAL1, TRIQK, KLHDC8B, PPP1R12B, PDGFB, OSR2, COL5A3, PLPP1, CACNA1G, RIN1, EPB41L2, GPR39, RUNX1T1, PAPSS2,
VAC14, PRKAB2, MX1, ICE2, ARMH3, ANTXR2, LIMK2, MYOF, RNF157, ENDOD1, GPC2, IMPDH1, PLCL2, RRP12, SGK1, CARS1, CCDC102A, GNG2, UBA7, NTN1, CD276, RFLNB, CDO1, TEF, SNX24,
MAST2, WASF1, ARHGAP28, EXT1, DUSP3, ARHGAP18, FBLIM1, C8orf82, PPFIBP1, SEMA3D, ZBTB7C, FAM171A2, RTN4, LIFR, ZBTB17, TRIB3, SNX8, SH3KBP1, ZNF239, PDLIM5, CMBL, TBC1D16, BCAR1, AKAP1, PGRMC1,
MCM6, ZZZ3, NAGK, ARC, EIF2AK4, LRRCC1, TMEM143, RPS6KA1, ATG12, ACTA2, GTF2I, LSM10, TIMP3, NEK7, AIF1L, EPHX2, GOLGA3, PLSCR3, ADGRG6, PARP11, PDE1B, PKD1, NPTXR, SPRY1, LMOD1,
CAMK2D, TNFRSF12A, NUDCD3, CREBRF, SOAT1, B4GALNT4, CCAR2, GCNT1, MORC4, CORO1C, IRF1, PLAUR, EXOC6, CACNG7, DENND4B, TSPAN9, BCL2L1, LRRC15, DOCK8, ISG20, POLDIP2, KLF15, NECTIN1, ANKRD50, FAF1,
ITGA6, KLF6, MTSS2, CBX6, IPO5, TNRC18, SMTN, TSPAN4, KIF16B, AGBL3, MEOX2, SCRN1, FAM171A1, CNN3, PTDSS2, DPY19L1, CAP2, RCOR2, ERBB2, CCND1, FHL1, MAFB, PDP1, HERPUD1, EIF5A2,
IL17RD, TMEM126A, OSBPL1A, RHOBTB1, GAB1, EDIL3, PRSS23, AKNA, RDM1, DPH1, MXRA8, RASA4, KANK2, MEX3C, PPFIA1, NLN, RNASEL, HERC3, CDKN1C, SMURF1, PTGES3L, SYDE1, SERTAD4, C1orf115, APCDD1,
ACVR1C, RASSF5, CUX1, SPOP, MAML3, COQ8A, TOMM40, PCDH19, SLC39A13, DLK1, NMT2, MIMS1, CASP9, PIEZO2, BCL2, IPO7, TSC22D2, CDS1, ABI2, YWHAH, LRRC27, CYFIP1, CAMK1D, MAOA, FCHSD2,
DACT3, CNN1, STEAP3, SEPTIN5, EVC2, PER3, MTHFR, MYADM, GJB2, PAQR4, CAND2, ZFP36L2, ZC2HC1A, MECOM, EDN1, PEA15, DAPP1, KIT, MYO1B, PITPNM2, SPART, PSAT1, FLNC, CDT1, RNF150,
CNKSR1, GNB4, THRSP, MICAL2, IFIT2, CSRP1, EPHB2, ATG16L2, GFRA3, TLNRD1, AQP7, HNRNPR, KBTBD11, PDGFRB, SARDH, TMCC3, ADHFE1, FSTL3, ELOVL4, HS1BP3, TDRKH, METTL27, GLIPR2, TMEM106A, FBXL2,
CACNA1A, SMYD5, IDH2, ANGPTL6, SWAP70, SNX30, MAN1C1, ARHGEF2, CD248, GALNT18, GXYLT2, SYS1, SEMA4B, ZFR2, B3GALNT1, SOCS5, SYNJ2, MEF2A, FAM114A1, STYXL2, LYPD6, C18orf54, VWA8, MAP3K8, ADM,
FPGT, MAPK11, RHEBL1, PYCR1, ASPA, GCN1, TRIM26, DNAJB4, FUBP1, MOSMO, ASPRV1, MICU2, ARV1, MCU, LRRC8B, ANXA6, FAM13C, ANGPTL8, SYNE3, MTA3

Gene list: GSE196699_2_v_3_prdm16_mouse
wt+shscr+vehicle inguinal white adipoctyes mrna rep. strain c57bl/6 wild type perturbation scramble shrna vehicle adipocytes vs prdm16 ko+shappbp2+camp inguinal white adipoctyes mrna rep. strain c57bl/6 knockout perturbation appbp2 shrna 3' 5' cyclic amp adipocytes (RummaGEO, )
Study: GSE196699
Link: https://rummageo.com/term-search?q=GSE196699
